Organism: Homo sapiens
Source: Harmonizome dataset CMAP Signatures of Differentially Expressed Genes for Small Molecules
Set type: small molecule perturbation
Association: gene-small molecule associations by differential expression of gene following small molecule perturbation
Measurement: gene expression by microarray

Increased expression (100):
- ABCA2 (ATP binding cassette subfamily A member 2)
- ACE (angiotensin I converting enzyme)
- ACKR5 (atypical chemokine receptor 5)
- ACSL5 (acyl-CoA synthetase long chain family member 5)
- AGTR1 (angiotensin II receptor type 1)
- ALDOB (aldolase, fructose-bisphosphate B)
- APAF1 (apoptotic peptidase activating factor 1)
- APBA1 (amyloid beta precursor protein binding family A member 1)
- ASPHD1 (aspartate beta-hydroxylase domain containing 1)
- BCAM (basal cell adhesion molecule (Lutheran blood group))
- BMP10 (bone morphogenetic protein 10)
- CD55 (CD55 molecule (Cromer blood group))
- CDKN1A (cyclin dependent kinase inhibitor 1A)
- CDKN1C (cyclin dependent kinase inhibitor 1C)
- CEMIP (cell migration inducing hyaluronidase 1)
- CHAC1 (ChaC glutathione specific gamma-glutamylcyclotransferase 1)
- CLDN1 (claudin 1)
- CSGALNACT1 (chondroitin sulfate N-acetylgalactosaminyltransferase 1)
- CTH (cystathionine gamma-lyase)
- CXCL2 (C-X-C motif chemokine ligand 2)
- CXCL3 (C-X-C motif chemokine ligand 3)
- DDIT3 (DNA damage inducible transcript 3)
- DDIT4 (DNA damage inducible transcript 4)
- DIO2 (iodothyronine deiodinase 2)
- DMBT1 (deleted in malignant brain tumors 1)
- DUSP1 (dual specificity phosphatase 1)
- EFNB3 (ephrin B3)
- EGR1 (early growth response 1)
- FAM13C (family with sequence similarity 13 member C)
- FGF18 (fibroblast growth factor 18)
- GABRD (gamma-aminobutyric acid type A receptor subunit delta)
- GCNT4 (glucosaminyl (N-acetyl) transferase 4)
- GIPC2 (GIPC PDZ domain containing family member 2)
- GLRA2 (glycine receptor alpha 2)
- GP6 (glycoprotein VI platelet)
- GPRC5A (G protein-coupled receptor class C group 5 member A)
- GRM7 (glutamate metabotropic receptor 7)
- GSTT4 (glutathione S-transferase theta 4)
- HEG1 (heart development protein with EGF like domains 1)
- HERPUD1 (homocysteine inducible ER protein with ubiquitin like domain 1)
- HSPA6 (heat shock protein family A (Hsp70) member 6)
- IDS (iduronate 2-sulfatase)
- IGF2-AS (IGF2 antisense RNA)
- IL11 (interleukin 11)
- IL32 (interleukin 32)
- IL33R (interleukin 33 receptor)
- ING4 (inhibitor of growth family member 4)
- ITGA9 (integrin subunit alpha 9)
- ITGAL (integrin subunit alpha L)
- KIF25 (kinesin family member 25)
- KLHL24 (kelch like family member 24)
- KRT16 (keratin 16)
- KRT17 (keratin 17)
- LEF1 (lymphoid enhancer binding factor 1)
- MBNL2 (muscleblind like splicing regulator 2)
- MPL (MPL proto-oncogene, thrombopoietin receptor)
- MT1M (metallothionein 1M)
- MYBPC3 (myosin binding protein C3)
- NECAB2 (N-terminal EF-hand calcium binding protein 2)
- NKX2-5 (NK2 homeobox 5)
- NR4A2 (nuclear receptor subfamily 4 group A member 2)
- NR6A1 (nuclear receptor subfamily 6 group A member 1)
- NRCAM (neuronal cell adhesion molecule)
- OR3A3 (olfactory receptor family 3 subfamily A member 3)
- PDLIM3 (PDZ and LIM domain 3)
- PIM1 (Pim-1 proto-oncogene, serine/threonine kinase)
- PRB4 (proline rich protein BstNI subfamily 4)
- PRDM1 (PR/SET domain 1)
- PTGES (prostaglandin E synthase)
- PTGS2 (prostaglandin-endoperoxide synthase 2)
- PTPN21 (protein tyrosine phosphatase non-receptor type 21)
- PYY (peptide YY)
- QTGAL (queuosine-tRNA galactosyltransferase)
- RAB6B (RAB6B, member RAS oncogene family)
- RBBP9 (RB binding protein 9, serine hydrolase)
- RBFOX1 (RNA binding fox-1 homolog 1)
- RGS4 (regulator of G protein signaling 4)
- SAA3P (serum amyloid A3, pseudogene)
- SAMD4A (sterile alpha motif domain containing 4A)
- SCN1B (sodium voltage-gated channel beta subunit 1)
- SEMA5A (semaphorin 5A)
- SERPINB13 (serpin family B member 13)
- SEZ6L (seizure related 6 homolog like)
- SLC1A7 (solute carrier family 1 member 7)
- SPRY4 (sprouty RTK signaling antagonist 4)
- STC1 (stanniocalcin 1)
- STC2 (stanniocalcin 2)
- SULF1 (sulfatase 1)
- SULT4A1 (sulfotransferase family 4A member 1)
- TAT (tyrosine aminotransferase)
- TEC (tec protein tyrosine kinase)
- TEF (TEF transcription factor, PAR bZIP family member)
- TGFBR1 (transforming growth factor beta receptor 1)
- TNFSF15 (TNF superfamily member 15)
- TRIB3 (tribbles pseudokinase 3)
- TRIM10 (tripartite motif containing 10)
- TRIM3 (tripartite motif containing 3)
- TRPM1 (transient receptor potential cation channel subfamily M member 1)
- USH1C (USH1 protein network component harmonin)
- VCAM1 (vascular cell adhesion molecule 1)

Decreased expression (98):
ABCA7 ADTRP ALKBH4 ANKEF1 ANKFY1 ARMC6 ARMCX2 ASAP1-IT1 ASB13 ASPSCR1 ATAD5 B3GNT3 BRIP1 BSPRY C9orf40 CCDC25 CCDC51 CCDC85C CFAP44 CHMP6 CHRM3 CLDN11 CLSPN CNTLN CUTC
DCAF4 DEF6 DFFB DHX57 DUSP9 ERCC5 FAM114A2 FGGY FKBPL FZD3 GALT GLDC GPALPP1 GTF2H2B GUF1 HERC6 HOXA2 HOXB13 HOXC10 IFT70A IL17RB LPAR6 LYL1 MANSC1 MX1
NDP NDUFAF7 NEIL3 NHLRC2 NLRX1 NOTCH1 OPA3 OSGEPL1 PAK6 PALMD PIGZ PLK1 PMCH POLM POLR1F POLR1HASP PSMB9 PTPRU RHPN1-AS1 RIPPLY3 RPL23AP32 SAYSD1 SELENBP1 SH3BGR SLC9A8
SNORA21 SPRYD7 SUSD4 SYTL2 TACC3 TAF15 TAF5L THOP1 TOE1 TRMT13 TRMU TSC22D4 USB1 WDR25 WNT7A XPNPEP3 XYLT2 ZNF219 ZNF239 ZNF254 ZNF37BP ZNF571 ZNF573

Gene list: methylbenzethonium chloride-3768
